Perturbed factor: GRHL3 (DataSet_03_113)
Organism: Homo sapiens
Source: KnockTF
Method: differential expression after knockdown or knockout of a transcription factor or cofactor; direction is not given

Most changed genes, in the source's order (500):
SNORD115-4, PRSS35, CALB1, LIPN, IGFL4, SERPINA3, HOPX, CASP14, RPTN, HRNR, ACVR1C, SDR9C7, CLDN17, ELF3, SPRR3, MIR516B2, SNORD115-31, SMPD3, IL6, GRAMD1C, S100A12, RHCG, VNN3P, GDPD3, CRIPTO,
PGCKA1, CYP4F22, MIR520B, KRT4, TFPI2, ALDH3B2, GRHL3, XKRX, PIP5K1B, KLK14, ERP27, LIPK, ADAP2, SCNN1B, KPRP, SNORD115-33, FRY, ATP6V1C2, ACP3, USP2, SNORD115-41, SNORD115-40, LIPM, SNORA36C, LYPD5,
RAB33A, FLG2, BLNK, KLHDC7B, MUC15, ST8SIA2, NRK, KCNH5, ANK1, DPP4, DLX5, IVL, CNNM1, DLX3, MYPN, AQP9, TMOD1, OTUD1, CITED2, CEBPA, LCE2C, FAM111B, SLC5A3, SEPTIN3, LRRC7,
RDH12, LCE2D, MMP9, PLLP, TMPRSS11A, LCE2B, KRT78, ATP10B, H3C2, MIR10B, GRHL1, IGFL2, SIPA1L2, TSPAN1, IL1R2, ANXA9, CNFN, DGAT2, SNORA36A, TEX12, RASGEF1B, SBSN, PMP22, FLG, SNORD115-44,
PDZD2, TPRG1, ACER1, RNF39, HPGD, COBLL1, LCE3E, H3C12, PAIP2B, SNORA70F, ACP7, SAA2, PNPLA1, H2BC14, LYPD6B, ALOX15B, SH3BGRL2, MUC16, H3C3, H3C7, PMCH, PART1, H3C8, KRTDAP, LCE3D,
KPNA7, KRT10, UCP2, OLFML3, ZNF847P, MRGPRX3, TMTC1, S100A4, ID1, ALOX12B, PDE1C, LCE2A, LDHC, CKS2, CHAC1, MAP3K13, ATP13A4, MMP10, ARG1, CPA6, PCSK6, CYP7A1, CLDN16, TMEM184A, PMFBP1,
LINC01559, PIM1, GPR15LG, LAMP3, TMEM86A, APCDD1, PHACTR2, FOXN1, PRDM1, CAMK1D, EMP3, HOOK1, IGLON5, LCE3C, ELOVL4, OLR1, DOCK4, METRNL, KRT80, ATP2C2, DTL, CLIC2, EPHB3, GBP6, H2AC16,
CCNE2, OVOL1, SEC62, GLS, BMP4, H3C15, MIR519A1, EPHX3, ADM, OR2T8, CEACAM1, KAT2B, JMJD7, TET3, TGM1, MIR520C, GCNT4, ENPP1, PDE5A, SNORD115-15, CLIC3, VSIG10L, MT1F, IL22RA1, RAPGEFL1,
CDC14C, H2BC13, PLA2G4E, TLR6, PPP1R3C, GLRX, IL20, HMOX1, TXNIP, MAP3K8, ABI3BP, NNAT, ABHD4, PGLYRP4, GPRC5B, NDRG4, GDF15, CCDC85C, IFNA10, NECTIN4, PRKCH, PLBD1, MT4, TNFSF9, TMPRSS13,
AADACL2, RORA, KCNIP3, LRRC2, SLC39A2, PIK3C2B, CCND3, CMKLR2, H2AC13, PPP2R2B, ZNF750, S100A9, B4GALNT2, PTPMT1, CPEB4, RNASE7, CARD17P, CXCL10, NIPAL4, ERO1B, DCBLD2, PRR15, LMO7, XAGE5, ARHGAP31,
CPEB3, CYFIP2, KYNU, CSGALNACT1, PKIB, CENPI, KLF4, TARS1, RARG, TMEM171, COL8A1, SYTL2, CWH43, PAX9, CSMD3, TGM4, GJB6, ESCO2, ARL9, S100A7, FHL1, GINS2, IFFO2, SULT1E1, RAET1E,
GGT6, RASEF, BNIPL, NDRG2, NR1D1, ESYT3, ALOXE3, SNORD115-38, MMP1, UCA1, BCO2, CRCT1, MIR377, ZPLD1, XRCC2, SLC17A5, PLSCR4, H2AC11, SPINK1, SPTBN2, CFHR5, PLA2G7, IFI44L, ADGRG7, NCCRP1,
SNORD115-21, HJURP, MET, ZNF117, ZP4, ARHGAP40, CYP4Z2P, ATF3, CLDN4, H2AC14, GPR155, CRISPLD2, IFNA16, ABLIM1, FMO2, C5orf34, FBXO32, PPL, ZPBP2, TYRO3, BCL2L11, RARRES1, SLC15A1, NCAPG, SPTLC3,
ZFP36, PPARD, KLK6, SLC46A3, TLR1, EGR3, H3C10, IL13RA2, ADGRE2, OR6S1, APOBEC3G, CIT, PCDHB3, TRIM25, SESN3, SPRR2G, BIRC3, ASPRV1, CDCA2, UBE2T, NUAK1, SYNPO2, H2AC17, ID4, SUCNR1,
MIR15B, OR5P2, PPFIBP2, MCM10, MME, GABARAPL3, STEAP4, TUBA1A, SPIC, DSC1, ZNF185, NLRP14, RAC2, CYB561, MST1R, BRCA2, CYP2C18, CENPM, HELLS, PGM2L1, BCAM, MIR382, ESRP2, IRS2, GSTA5,
TMPRSS11F, SASH1, S100A7A, H1-5, VASN, TTC39A, SNORD115-1, NR4A2, OR13C3, CDC25A, CFHR3, CNKSR3, DOCK3, CPM, OXSR1, KRT23, AZGP1, FGF1, TSLP, ARRDC4, ADAM19, TTTY10, DPYSL2, DUOX2, KLK13,
S100A3, HSD17B11, ID3, LAMB4, MT1JP, SLC25A43, EPS8L1, PRODH, IL38, OR9Q2, SPRY2, GRPEL2, OR2G6, EFNA5, PBK, PODXL, MT1H, SULT2B1, CYRIA, ASPA, OR9Q1, ULBP1, DCDC2, ACER2, KCNJ15,
CLDN24, HMGA2, HSPB8, MT1G, CCNB1, SNORD42A, GLTP, CXCL14, RGS22, RAB15, PPP1R3B, POLQ, MCM6, RERGL, S100A6, SPANXN2, MAMDC2, MT1IP, NT5E, UTS2, TIMP1, FAABTP, PNLIPRP3, MIR126, KLHDC8B,
SNHG12, AIF1L, H2BC10, IER3, MIR516B1, IL2RG, OVCH2, GK, DCUN1D3, TM4SF19, TNFSF15, GINS1, UBL3, OTOL1, AKTIP, PKD1L1-AS1, NOD2, TMEM79, TLR2, PSG9, OR6P1, SLC22A14, SLC22A13, POLA2, SH2D4A,
CRLF3, SCG3, BUB1B, GALP, MIR29B1, CLSPN, ITSN2, NSUN7, CDC45, RDH13, CCBE1, PUS10, GLIPR2, GJA5, MCM8, EPSTI1, MIR135A1, NCEH1, SNORD115-23, ZNF398, FBRS, S100A8, TNFSF18, STC2, PTAFR
